Organism: Homo sapiens
Source: Harmonizome dataset LINCS L1000 CMAP Signatures of Differentially Expressed Genes for Small Molecules
Set type: small molecule perturbation
Association: gene-small molecule associations by differential expression of gene following small molecule perturbation
Measurement: gene expression by L1000 assay

Increased expression (14):
TOB1, 1060P11.3, IER5, CXCL9, GSTM3, CDKN1A, IFI6, RGS2, CCDC92, TUBB2A, ITGA6, HSPA1A, DNAJB1, UCP2

Decreased expression (12):
IGF1R, ENPP2, VCAN, BCL2A1, KRT19, IL1B, LOX, EGFR, EREG, KRT15, XIST, JADE2

Set: BRD-A11087911_-666_PC3_6.0_h_10.0_um
